LJP006 HS578T 24H-AT-7519-0.37
Homo sapiens, Enrichr library LINCS L1000 Chem Pert

Set type: genes differentially expressed after treatment with a drug or compound
Resource: https://clue.io/

Up-regulated or higher (174):
ARL4C ERBB4 TYROBP LEF1 HSD11B1 SYBU LGMN IDS TWIST1 APOC2 H1-2 COL5A2 TMEM231 PLBD1 MAGEA3 PCK1 AMFR FAM171A1 CA11 CTSS HPSE ADAMTS1 NOX4 RETREG1 S100A9
S100A8 ENPP4 C5AR1 ADI1 SOD2 DEFA4 WLS ELANE F11R NRIP1 IL6 FGFR3 FYB1 TTC3 SLC11A2 ZNF331 PTPRO SERPINF1 CEACAM8 CHI3L1 F13A1 HLA-DQA1 MYO5C PLEKHB1 UGCG
CXCL8 COBLL1 PGGHG AIF1 FPR1 NCF2 IL17RB EGR1 SPON1 NR4A2 ATF3 CRABP1 F2RL1 GPX3 BPI C1R RNASE2 ST6GALNAC5 SCGB1D2 SRSF6 TPD52 EXT2 CAP2 ME1 CD3D
NPIPB3 C3 MT1F ECHDC2 PRKCI APOA1 SCGB2A1 GAGE3 TUSC3 COL11A1 GPRC5B LIF CPE RPL31 GREM1 SCG2 GPNMB PLLP ADIRF CLIC5 GPC3 AOC1 IRF6 HBE1 LAMP3
PLA2G2A ASPN CFI NMU CTSG KLF9 ALDH6A1 FRY APOB CCL20 HIPK1 GALNT6 FOSB CTTN CD9 TPSB2 CCN2 EGR3 GAB2 FABP4 ENO2 ITM2C CEACAM6 EXPH5 PLAT
CAMP RBP4 EFNB2 MYH10 CLC ALDH5A1 SGCB CXADR MNDA AOC3 CADM1 SHANK2 SYNGR2 GLIPR1 LCN2 CPB1 ACKR3 EPHX1 GPM6A SFRP4 MAGEA6 TSPAN7 CLDN1 MS4A3 ADH1B
FCGR3B PERP CILP IL7R ORM1 XIST TRBC1 AQP1 FZD5 TPSAB1 RARRES2 CYP2J2 REL TOMM20 COL4A5 GNAI1 TIMP3 GUCY1A1 AQP9 P4HTM GEM CXCL10 SELENOP SERPINA1

Down-regulated or lower (87):
HNRNPAB CDKN1B PCNA RASA1 KLHL41 PSMD11 PSMG1 KEAP1 PDS5A BLMH GAS1 XBP1 BIN1 IGFBP4 BTG1 PEX11A CAST GLOD4 SMC4 LASP1 DUSP5 NR2F2 KDM5D SLC16A3 CDKN1A
BASP1 MAT2A SRC MKNK2 KRT15 PPP1R3C KIF20A DNAJB1 TIMM17B ELAVL1 HOXA10 IGKC AK1 CSE1L RARRES1 CBR1 CHST2 ACTA1 TBL1X DDX3Y ARHGEF2 S100A7 MYBPC1 BLVRA ICAM2
HOXC6 SCAND1 GLRX DDIT4 MGP DNAJA1 AKR1B10 PDE4DIP TIMM9 KRT17 FZD7 ETV5 TRAPPC3 CTBP2 CALML5 RBBP4 MARCKSL1 HMOX1 ATF5 CDC20 EIF2S2 COA3 CLTA ARHGEF12 RPS4Y1
EIF1AY TXLNA ID2 AGTR1 BNIP3 PCM1 HSPA8 PACSIN2 DKK1 GALE PRKAR1A ZIC1
